Organism: Homo sapiens
Source: Enrichr library LINCS L1000 Chem Pert
Set type: genes differentially expressed after treatment with a drug or compound
Resource: https://clue.io/

Up-regulated or higher (72):
ABCC6, ADK, AGER, AKAP13, ALDH18A1, ANKRD12, APC2, ATP9B, ATXN10, BCL2A1, BET1, BIN1, CASC3, CASKIN2, CCNL2, CD24, CD4, CD81, CIB2, CLN3, COCH, COL19A1, COPE, CPNE6, CTTN,
CUL9, DNTTIP2, EDA, EIF4B, EP300, EPS8L1, EPS8L2, FPGS, GABBR2, GFPT1, HEMK1, IDH3B, KCND3, LMX1B, LOXL1, NOC2L, NOS3, NR2C2, NRCAM, PAK4, POLB, PTMA, RPAP1, SLC27A3, STUM,
STX1A, WBP1L, YWHAH-AS1, ZNF783, ZNF787, ZNF79, ZNF821, ZNF839, ZNF84, ZNF862, ZNHIT1, ZNHIT2, ZNHIT3, ZNHIT6, ZNRF4, ZP2, ZPBP, ZRSR2, ZSCAN12, ZSCAN16, ZYX, ZZEF1

Down-regulated or lower (91):
- CDKN1A (cyclin dependent kinase inhibitor 1A)
- CETN3 (centrin 3)
- IDS (iduronate 2-sulfatase)
- RBMS1 (RNA binding motif single stranded interacting protein 1)
- TMPO (thymopoietin)
- CPN2 (carboxypeptidase N subunit 2)
- PDE4DIP (phosphodiesterase 4D interacting protein)
- ITIH4 (inter-alpha-trypsin inhibitor heavy chain 4)
- ATXN3 (ataxin 3)
- ADRA1A (adrenoceptor alpha 1A)
- TACC2 (transforming acidic coiled-coil containing protein 2)
- CYP51A1 (cytochrome P450 family 51 subfamily A member 1)
- SLC14A2 (solute carrier family 14 member 2)
- DNAJB4 (DnaJ heat shock protein family (Hsp40) member B4)
- ACTL7A (actin like 7A)
- CACYBP (calcyclin binding protein)
- SNTB2 (syntrophin beta 2)
- IL13RA1 (interleukin 13 receptor subunit alpha 1)
- ACSF2 (acyl-CoA synthetase family member 2)
- MYO1F (myosin IF)
- SNX11 (sorting nexin 11)
- PDGFRL (platelet derived growth factor receptor like)
- BBS4 (Bardet-Biedl syndrome 4)
- HESX1 (HESX homeobox 1)
- CEP85 (centrosomal protein 85)
- DDX19A (DEAD-box helicase 19A)
- CYP39A1 (cytochrome P450 family 39 subfamily A member 1)
- PPP2R5D (protein phosphatase 2 regulatory subunit B'delta)
- EPOR (erythropoietin receptor)
- KNG1 (kininogen 1)
- MELK (maternal embryonic leucine zipper kinase)
- IL16 (interleukin 16)
- ADAMTS7 (ADAM metallopeptidase with thrombospondin type 1 motif 7)
- APOBEC3G (apolipoprotein B mRNA editing enzyme catalytic subunit 3G)
- C1orf35 (chromosome 1 open reading frame 35)
- PAX8 (paired box 8)
- GABRA6 (gamma-aminobutyric acid type A receptor subunit alpha6)
- BECN1 (beclin 1)
- ALDH3B1 (aldehyde dehydrogenase 3 family member B1)
- COX7A2 (cytochrome c oxidase subunit 7A2)
- CTRB2 (chymotrypsinogen B2)
- FAM50A (family with sequence similarity 50 member A)
- TAPBPL (TAP binding protein like)
- QTGAL (queuosine-tRNA galactosyltransferase)
- CRB1 (crumbs cell polarity complex component 1)
- TAX1BP1 (Tax1 binding protein 1)
- ARIH1 (ariadne RBR E3 ubiquitin protein ligase 1)
- GATA3 (GATA binding protein 3)
- WSB1 (WD repeat and SOCS box containing 1)
- ABCB9 (ATP binding cassette subfamily B member 9)
- OTOF (otoferlin)
- C6orf120 (chromosome 6 open reading frame 120)
- DDX18 (DEAD-box helicase 18)
- ERG (ETS transcription factor ERG)
- IPO9 (importin 9)
- RNF34 (ring finger protein 34)
- ALDH1B1 (aldehyde dehydrogenase 1 family member B1)
- ITSN1 (intersectin 1)
- ACSL1 (acyl-CoA synthetase long chain family member 1)
- IMPG1 (interphotoreceptor matrix proteoglycan 1)
- BLNK (B cell linker)
- CLDN15 (claudin 15)
- FGA (fibrinogen alpha chain)
- CLASP2 (cytoplasmic linker associated protein 2)
- DMWD (DM1 locus, WD repeat containing)
- INVS (inversin)
- DKFZP434A062 (uncharacterized LOC26102)
- DLGAP4 (DLG associated protein 4)
- JAK3 (Janus kinase 3)
- DR1 (down-regulator of transcription 1)
- ATXN10 (ataxin 10)
- APBA1 (amyloid beta precursor protein binding family A member 1)
- BMP10 (bone morphogenetic protein 10)
- RAB11FIP2 (RAB11 family interacting protein 2)
- CAPZB (capping actin protein of muscle Z-line subunit beta)
- MLNR (motilin receptor)
- ARHGAP28 (Rho GTPase activating protein 28)
- BGN (biglycan)
- BLOC1S1 (biogenesis of lysosomal organelles complex 1 subunit 1)
- BAHCC1 (BAH domain and coiled-coil containing 1)
- MBNL1 (muscleblind like splicing regulator 1)
- EIF4E2 (eukaryotic translation initiation factor 4E family member 2)
- DPY19L2P2 (DPY19L2 pseudogene 2)
- CCNB1 (cyclin B1)
- GYS1 (glycogen synthase 1)
- FUBP1 (far upstream element binding protein 1)
- CD27 (CD27 molecule)
- LOC100499177
- MAMLD1 (mastermind like domain containing 1)
- CACNA1I (calcium voltage-gated channel subunit alpha1 I)
- KLF15 (KLF transcription factor 15)

Set: CPC014 HA1E 6H-s1458-10.0
